Organism: Chlorocebus sabaeus
Source: BioGRID ORCS
Library: CRISPRn Targeted Library (Flynn, 2021) (CRISPRn, knockout, Cas9)
Format: Pool, positive and negative selection
Genes scored: 890
Analysis: Delta Z scores
Hit criterion: Score.1 (Z-score) < 0.0 AND Score.2 (FDR) <= 0.001 OR Score.1 (Z-score) > 0.0 AND Score.2 (FDR) <= 0.001
Study: Flynn RA (2021), PMID 33743211

Hits (234):
ACE2, CTSL, SLC44A1, TRAF3, WDR81, MRPS35, TMEM65, NTHL1, NDUFA5, SLC25A28, CLPX, TRIAP1, ATP5F1A, BLOC1S1, CAVIN1, ACSM5, PRDX3, ATPSCKMT, ACSL3, MRPL13, ACAT1, UNG, PNPLA4, SLC25A36, ATP5PB,
CIAPIN1, LRRK2, DDAH2, CASP8AP2, ACP6, GHITM, RPUSD4, BBC3, HSD17B8, PLN, MRM1, CYP11B1, MRPS18C, SLC25A40, BCL2L11, MID1, WARS2, MRPL41, IFI6, ACAD9, CMC2, VPS13C, SLC8A3, COX7B, THEM4,
MRPL23, SLC25A21, TTC19, MTCP1, TICAM1, PRKCD, CSKMT, APOOL, NDUFA7, BCS1L, NOD2, SLC25A14, MRPS12, SUCLA2, PAM16, ETNPPL, PTH2, CCN6, ALAS2, AGK, ATG4D, CHCHD10, ALDH1L2, CLYBL, TXNRD2,
PGR, HES1, SLC25A46, SLC27A3, VARS2, CISD3, MRPL36, TFAM, PET112, NDUFB9, NARS2, TOMM7, MRPS6, MRPL58, DGUOK, DHFR, GFM2, AGXT2, DNAJC30, FASTKD3, SYNE2, TRAK1, SFN, ECSIT, MRPS21,
DHFRL1, TST, BCKDHA, FTSJ2, POLRMT, APEX2, NGRN, HADH, FEN1, ND3, WDR26, MRPS18A, RTN4IP1, SLC25A34, MRPL3, TAMM41, PET100, TRNT1, OGDHL, BCL2L1, EXOG, PPP2R2B, MRPL32, OXCT1, MRPS14,
SLC25A33, SSBP1, UQCR11, CYCS, COQ2, PRODH, STYXL1, UBA1, HAGH, TMEM135, CEP89, CYP2E1, UQCRC1, RSAD1, AADAT, ATP8, TIMM21, DHFR2, NLN, PFDN4, MRPS24, ALDH6A1, DARS2, SLC25A1, MALSU1,
BDH1, FDX1, MRPS9, TRMT10C, MTERFD2, C14orf119, GIMAP8, AFG3L2, NDUFS8, COX11, CHDH, MRPL52, QTRT1, MTUS1, COQ9, BCO2, MRPS26, MRPL43, 103237701, ALDH7A1, MRPL20, RIDA, SLC25A19, COX19, NDUFA9,
RBFA, SUPV3L1, COX7A1, MRPL57, DNAJA1, DHRS2, COX20, SDHAF2, MRPL19, MRPL51, MRRF, DYNLL1, MTERFD1, HCCS, UQCC3, MUTYH, PARS2, EARS2, AGTPBP1, MGST1, MRPS25, DLD, ACADL, AK4, TSFM,
MRPL42, TIMM17A, SLC25A23, LIG3, FKBP8, SDHA, PEMT, COX10, COX15, MRPL15, MRPS33, COA6, MRPL38, CMPK2, PFDN2, TOP1MT, NFU1, SDHB, SECISBP2, TMLHE, MRPL47, DHODH, NSUN4, GK2, SLC25A26,
HIBCH, ACSL4, TOMM20, AFG2A, PARG, AK6, HIRA, LARS2, CABIN1

Screen: Increased/decreased resistance to virus in Vero-E6|VERO C1008, Virus: SARS-CoV-2 (Severe acute respiratory syndrome coronavirus 2)
A custom mitochondrial mini-pool library was used that targeted 810 mitochondrial proteins to screen for the functional impact of factors that likely associate with SARS-CoV-2 RNA. The viral screen identified genes that confer resistance (pro-viral) or sensitization (anti-viral) when targeted by sgRNAs. These are indicated by a positive Z-score for enrichment (pro-viral genes knocked out) or depletion (anti-viral genes knocked out), respectively, with a conservative significance threshold of  FDR =< 0.001.
Cells: Vero-E6|VERO C1008 (African green monkey kidney cell line)
Setup: Virus Exposure, 7 Days, Virus: SARS-CoV-2 (Severe acute respiratory syndrome coronavirus 2)
Phenotype: response to virus
